# Rutin (trihydrate)_PANC-1

Organism: Homo sapiens
Source: Harmonizome dataset Tahoe Therapeutics Tahoe 100M Perturbation Atlas
Set type: drug perturbation
Association: gene-drug perturbation associations by differential expression of gene following drug perturbation
Measurement: gene expression by RNA-seq

Rutin (trihydrate) perturbation in PANC-1 cell line (Tahoe Therapeutics)

Increased expression (100):
- MYH9 (myosin heavy chain 9)
- ACTN4 (actinin alpha 4)
- TRIO (trio Rho guanine nucleotide exchange factor)
- ERRFI1 (ERBB receptor feedback inhibitor 1)
- UACA (uveal autoantigen with coiled-coil domains and ankyrin repeats)
- KCNMA1 (potassium calcium-activated channel subfamily M alpha 1)
- SEPTIN9 (septin 9)
- SUPT5H (SPT5 homolog, DSIF elongation factor subunit)
- FNDC3B (fibronectin type III domain containing 3B)
- HSP90AB1 (heat shock protein 90 alpha family class B member 1)
- PABPC1 (poly(A) binding protein cytoplasmic 1)
- SMAD3 (SMAD family member 3)
- HSP90B1 (heat shock protein 90 beta family member 1)
- NAV2 (neuron navigator 2)
- MACF1 (microtubule actin crosslinking factor 1)
- SPAG9 (sperm associated antigen 9)
- DST (dystonin)
- CRIM1 (cysteine rich transmembrane BMP regulator 1)
- SERPINE1 (serpin family E member 1)
- APLP2 (amyloid beta precursor like protein 2)
- SPTBN1 (spectrin beta, non-erythrocytic 1)
- SMG1 (SMG1 nonsense mediated mRNA decay associated PI3K related kinase)
- ANLN (anillin, actin binding protein)
- HUWE1 (HECT, UBA and WWE domain containing E3 ubiquitin protein ligase 1)
- MSN (moesin)
- PLEC (plectin)
- ZFP36 (ZFP36 zinc finger CCCH-type)
- PCBP2 (poly(rC) binding protein 2)
- RERE (arginine-glutamic acid dipeptide repeats)
- AKT2 (AKT serine/threonine kinase 2)
- MYOF (myoferlin)
- HNRNPA2B1 (heterogeneous nuclear ribonucleoprotein A2/B1)
- LDHA (lactate dehydrogenase A)
- NPM1 (nucleophosmin 1)
- ANKRD11 (ankyrin repeat domain 11)
- ASAP2 (ArfGAP with SH3 domain, ankyrin repeat and PH domain 2)
- TPM3 (tropomyosin 3)
- MCL1 (MCL1 apoptosis regulator, BCL2 family member)
- EEPD1 (endonuclease/exonuclease/phosphatase family domain containing 1)
- EIF4G2 (eukaryotic translation initiation factor 4 gamma 2)
- PAF1 (PAF1 component of Paf1/RNA polymerase II complex)
- EGFR (epidermal growth factor receptor)
- L1CAM (L1 cell adhesion molecule)
- ZCCHC7 (zinc finger CCHC-type containing 7)
- ITGB1 (integrin subunit beta 1)
- XPO1 (exportin 1)
- SDK1 (sidekick cell adhesion molecule 1)
- HNRNPU (heterogeneous nuclear ribonucleoprotein U)
- PDE10A (phosphodiesterase 10A)
- CMIP (c-Maf inducing protein)
- CENPF (centromere protein F)
- FLNA (filamin A)
- AGAP1 (ArfGAP with GTPase domain, ankyrin repeat and PH domain 1)
- HNRNPA1 (heterogeneous nuclear ribonucleoprotein A1)
- NCOR2 (nuclear receptor corepressor 2)
- OGA (O-GlcNAcase)
- ARRDC3 (arrestin domain containing 3)
- DGKD (diacylglycerol kinase delta)
- FMNL2 (formin like 2)
- ATP13A3 (ATPase 13A3)
- TPX2 (TPX2 microtubule nucleation factor)
- MKI67 (marker of proliferation Ki-67)
- AKAP13 (A-kinase anchoring protein 13)
- ENO1 (enolase 1)
- RNF220 (ring finger protein 220)
- PLOD2 (procollagen-lysine,2-oxoglutarate 5-dioxygenase 2)
- DDX6 (DEAD-box helicase 6)
- APP (amyloid beta precursor protein)
- HYOU1 (hypoxia up-regulated 1)
- EPB41L2 (erythrocyte membrane protein band 4.1 like 2)
- BIRC6 (baculoviral IAP repeat containing 6)
- UAP1 (UDP-N-acetylglucosamine pyrophosphorylase 1)
- P4HB (prolyl 4-hydroxylase subunit beta)
- CDK19 (cyclin dependent kinase 19)
- YAP1 (Yes1 associated transcriptional regulator)
- HSPA5 (heat shock protein family A (Hsp70) member 5)
- VIM (vimentin)
- GRK5 (G protein-coupled receptor kinase 5)
- ANO6 (anoctamin 6)
- HIVEP2 (HIVEP zinc finger 2)
- HNRNPR (heterogeneous nuclear ribonucleoprotein R)
- CTBP2 (C-terminal binding protein 2)
- EIF4G1 (eukaryotic translation initiation factor 4 gamma 1)
- FNIP1 (folliculin interacting protein 1)
- PRKDC (protein kinase, DNA-activated, catalytic subunit)
- SETD5 (SET domain containing 5)
- MYO10 (myosin X)
- ESYT2 (extended synaptotagmin 2)
- YWHAQ (tyrosine 3-monooxygenase/tryptophan 5-monooxygenase activation protein theta)
- IBTK (inhibitor of Bruton tyrosine kinase)
- CALR (calreticulin)
- CD109 (CD109 molecule)
- DYNC1H1 (dynein cytoplasmic 1 heavy chain 1)
- NFE2L1 (NFE2 like bZIP transcription factor 1)
- UBC (ubiquitin C)
- FLNB (filamin B)
- TNIP1 (TNFAIP3 interacting protein 1)
- EIF4B (eukaryotic translation initiation factor 4B)
- ITGAV (integrin subunit alpha V)
- NUP58 (nucleoporin 58)

Decreased expression (100):
RPS16, GAPDH, ACTG1, TMSB10, RPL35A, RPLP1, RPLP2, TM4SF1, FTL, MT2A, RPS24, TPT1, RPLP0, CTSD, S100A6, WSB1, CARD18, RPL38, SCD, AHNAK, RPL34, ASNS, RPS6, RPS21, RPL28,
GNAS, RPS19, PTMA, NPR2, RPS13, SQSTM1, RPL37A, PITPNC1, THOC2, RPL8, RPL27A, IER3, RPS27A, NAP1L1, HMGB1, RPS3, WDR45B, HLA-B, RPL26, RPS28, MED29, ZNF546, FUS, OSMR, ODF2L,
KPNB1, EGR1, RPS8, LOC102724023, ARL6IP1, EIF4G3, NF1, TBCA, BASP1, RPL31, FBXO27, RPS5, RPL9, ZBTB20, RPS15, S100A9, RACK1, ATRX, TIMM50, RPL12, CAVIN1, CHCHD2, EIF1, PSMC4, PPP1CC,
SERF2, RAB7A, RPL6, PFN1, PNRC1, RPS29, GNB1, SLC25A3, RPL36A, STXBP5, RPL32, RPL36, ZNF780B, CRK, TRIM56, FBXL2, RPL23, BPTF, TP53, PDGFB, VDAC1, CYP1B1, RPL30, LMNA, MKNK2
